Organism: Mus musculus
Source: Enrichr library RummaGEO DrugPerturbations 2025
Set type: genes differentially expressed after treatment with a drug or compound
Resource: https://rummageo.com/

Up-regulated or higher (124):
Btbd18 Nsun2 Bahd1 Ppp1r15a Mylip Cdk5rap3 Sqstm1 Taf10 Polg2 Nsmce4a Akap8l Cacng6 Eloa Ccdc107 Trmt1 Mxi1 Zfp775 Inpp5k Get4 Eef2 Ncoa5 Fbxo31 Psmd4 Psmd2 Aaas
Zfp622 Kri1 Phyhd1 Rpl4 Supt5 Cbx7 Rnf39 Bbs2 Fah Map1lc3b Ttll11 Cep89 Stk11ip Mcrip1 Rnf167 Galnt13 Iscu Phf7 Cfap410 Ubtf Atp9a Atoh7 Dnajc9 Ccni Tmem82
Rnaseh2a Trpm4 Adipor1 Rtcb Khk Pithd1 Ercc1 Pdcd6 Mknk2 Mbl2 Gabarapl1 Pa2g4 Nkx3-1 Prss50 Gpn3 Tprn C1qtnf4 Hsd11b1 Reep6 Ada Psmc3 Man2c1 Rbl2 Pmm1 Retreg3
Cltb Surf1 Vps11 Klhl22 Cdk11b Ypel3 Ddrgk1 Tcea2 Lmbr1l Dcxr Map3k8 Lonrf3 Sbds Emd Dnaaf1 Lin52 Mkrn1 Tmem200c Ilkap Psmc1 Srp68 Sart1 Spc24 Nrbp2 Sympk
Xrcc1 Tchp Malsu1 Dus1l Hebp1 Pitpnb Slc16a6 Mpnd Pex12 Ctsl Zrsr2 Gss Khdc4 Cirbp Tbx6 Comt Cdkn1a Ier3 Slc25a28 Ctnnal1 Slc43a2 Slc25a38 Rogdi Tcf23

Down-regulated or lower (100):
Adamts7 Adamts9 Arhgap15 Arl5a Arsb Ascc3 Bank1 Btbd9 Ca12 Camk4 Ccnd2 Cd180 Cd74 Cd96 Cdh13 Cdh17 CES3 Chac2 Clstn2 Cnksr3 Col15a1 Cpa1 Cpq Csmd1 Ctsc
Cx3cr1 Dhrs1 Dhx9 Dock2 Dock8 Edil3 Egf Emilin2 Erap1 F8 FCGR1A Fchsd2 Fcrl2 Flt3 G3bp2 Gja1 Glb1 Gpr65 Gprasp3 Hif1a Hsd17b12 Hspa12a IFI27L2 Igf2bp1 Il2
Irag1 Irag2 Itgal Jazf1 Kera Kif2c Lgals3bp Lpp Ltbp1 Luzp2 Mad1l1 Magt1 Map2k1 Mbnl1 Mmp13 Myo16 Ncr1 Nkain1 Oas3 Olfm2 Pard3b Parp11 Pkib Polr1e Ppa1
Ppp1r12a Ppp1r9b Prkacb Prkg1 Ptprd Rad51b Ralgps1 Rbpjl Rrh Sema4a Sgsm2 Shisa7 Slc37a2 Slc39a11 Slc4a7 Slc9a9 Sstr3 Tagap Tespa1 Top2a Tor1aip2 Ttc27 Tuba1b Uba7 Vstm2a

Gene list: GSE181749 2 V 1 CISPLATIN MOUSE
Study: GSE181749
